Organism: Mus musculus
Source: KnockTF
Method: differential expression after knockdown or knockout of a transcription factor or cofactor; direction is not given

Most changed genes, in the source's order (500):
Bsx, Gria1, Alb, Sst, Nxph2, 3110099E03Rik, En2, Rph3a, Fgf8, Scube2, Gdf7, Fam135b, Tmprss13, Dpp10, Ahsg, Rad51ap2, Rspo3, Trim12a, Ccdc122, Cntnap5a, Otog, Apol7d, Npy2r, Wnt1, Hpcal4,
1700109G14Rik, 9430021M05Rik, Dlgap1, Afp, Calcr, Rp1, Nts, Pla2g4f, Cartpt, 2610035F20Rik, Sall4, Vwc2l, Lypd3, Kcnma1, Scn7a, Icam5, Ckm, Ovol1, 1700101I11Rik, Cntnap5c, 9330179D12Rik, Htr1a, Krt4, Dsg3, Oprm1,
1810062G17Rik, Crhbp, Osgin1, Clec10a, B230209E15Rik, Has2, Hoxb8, Rasgef1c, Naa11, Lrp1b, Gpr26, Cxcl14, Rspo2, Ambp, Bpifb5, S100b, Grm5, Tmem130, Pcdha9, Insl5, Unc5c, Dgkg, Morc2b, Lrrc66, Gfi1,
Clhc1, Gdf15, Pth2r, Pilra, Nxph1, Sorcs1, Cyb5r2, Hcrtr2, Gm19434, Sorcs3, Atp8b4, Gal3st1, Ptprt, Lamc2, Mir296, Fabp4, Slc47a1, Mctp1, Agt, Mef2c, Otop3, Cacng2, A330048O09Rik, Gm16894, Ucp1,
Abcg8, Gp6, Ddo, Myom3, Ntf3, Sstr1, Cntnap3, Tmprss9, Cntnap4, Tfap2d, Krt12, Epha5, Rad51b, Epcip, Col6a5, Il1rapl1, Galr1, Epx, Syndig1, Mir351, Gm6787, Fbxl13, Nxnl1, Serpina3g, Fbp2,
Spata31d1b, Gal, Fgf18, Rab26, Gm7977, Tac2, Ampd1, Chl1, Efcab10, Sfrp5, Zdhhc22, Ano2, Tmsb15l, Cpb2, Enpp1, 1700028K03Rik, Glra2, Rxrg, Gpr151, Hoxb5, Cmtm5, Foxn4, Barhl2, Dlgap2, Ramp1,
Gprin2, Slc6a11, Sprn, Krt19, Gpr21, Pcdha3, Iqsec3, Rbp7, Wnt3, Nell1, Pou4f2, E130018N17Rik, Rhov, Icam4, Pla2g2c, Csmd3, Calml3, Lmx1a, Grip2, Krt82, Tpbpa, Trank1, Cryba1, Slamf1, Cacna1i,
Pitx3, Plekhg6, Tex29, Gm5083, Unc5cl, Tnfaip8l3, Rbp3, Pcdh8, Gucy2f, Gm14015, Nt5c1a, Muc2, Vdr, Ccl3, Neu4, Pthlh, Prss38, Tekt3, 8030423F21Rik, Snord8, Gria4, Abcg5, 4930444P10Rik, Dnm3, C030029H02Rik,
Zic4, Gmnc, Spata32, Sult6b1, Rhbg, Trcg1, Marco, Tsga13, Sema6b, Rbm44, Kcna1, Zpld1, Mpped1, Sstr3, Wnt16, Maf, Cda, Pnma5, Mapt, Mlip, Nt5c1b, Coxfa4l3, Irs4, Fstl3, Gjd3,
Galnt9, L1td1, Lin28a, Gjb3, Glra3, Snora2b, F5, Cd79a, Calb2, 7530416G11Rik, Iyd, S100a8, Cnga2, Adra1d, Lrrc7, Sost, Slurp1, Prf1, 2810405F15Rik, Lpar3, P2rx6, Krt78, Trpm3, 2700046A07Rik, G530011O06Rik,
Ryr2, Amer3, Crip3, Kctd4, Cbln2, Twist2, Dusp4, Apoa4, Gabrg3, Zbp1, C1qtnf4, Pde6a, Syt1, Tspan10, C5ar2, Slc27a2, Spata31d1d, Gja8, Slc38a8, Fam180a, Krt77, 1700003F12Rik, Camp, Rassf6, Zscan10,
Clrn1, Ptprq, Ceacam19, Plg, Gfi1b, Cyp8b1, H3f5, Il1rn, Spata21, Odf4, Npffr1, Kcnc4, Spmip2, Tmem125, Adrb1, Pcdhb12, Dnase1l3, Sftpb, 4732490B19Rik, Cuzd1, Gm5796, Krt14, 1700065J18Rik, Pabpn1l, Ern2,
Spdef, 2310002F09Rik, 4933400F21Rik, Kctd16, Galnt3, AI593442, 3930402G23Rik, Cacng3, Prokr2, Smpdl3b, Clec4d, Lgi1, Pnpla1, Sp5, Mroh7, Hoxc4, Fgf9, Slc2a9, C130060C02Rik, Clec5a, Rpp25, Zfp750, Cygb, Scn3a, Scn10a,
Gjd2, Ift70a2, Prkar1b, Vstm5, Elfn1, AY074887, Olfm3, Scara5, Erbb4, Crhr1, Capn12, Gm3696, Gm3143, Acp3, Gm11201, Aoah, Rpl39l, Ebf2, Sds, Hpx, Amy1, Aqp4, Cyp4f41-ps, Vmn1r4, Tmem278,
Chd5, Dlk2, Ntrk1, Cxcr4, Guca2b, Trhde, Jph3, Dmrt3, Pdyn, Eva1a, Fabp3, Gata3, A230077H06Rik, Zic5, Barhl1, Ecel1, Grin1, Tac1, Pde4dip, Cux2, Vwc2, Efcab6, Neurod6, B4galnt1, Mroh5,
Cobl, A230057D06Rik, 4933404K08Rik, Klre1, Cysltr2, Ubash3b, Sez6l2, Cytl1, Krt74, Spock1, Ovol2, Sult2b1, Gm11468, Sstr4, Sap25, Cd22, D5Ertd605e, Krt80, Cyp17a1, Sval2, Best2, Slc13a1, Gm15348, Mylk3, Tnfsf11,
Mir378b, Gpr149, Ctxn2, Ltb4r1, Slc28a3, Fut1, Pkp1, Apoa2, Spink4, Oxct2b, Lmod3, Hoxa5, Kcnh3, Bcl2l15, Epha6, Cyp1a1, Hcrtr1, Slc22a20, Bdkrb1, Sim2, Lao1, Gja10, Prph2, Foxa3, E330034G19Rik,
Mst1, Got1l1, Ttc29, Abhd16b, Hoxa3, Barx2, Ppl, Prss57, Gm2061, Chrna6, F2rl1, A330040F15Rik, Cyp11a1, Clec12a, Raet1e, Slpi, Rspo4, Itgad, Tmem45b, Tectb, Slc2a2, Phox2b, Spesp1, Mslnl, Glod5,
Vstm2a, Hba-x, Kncn, Gfra4, Chrna1, Atp2b3, Ina, Kcnc2, Igfbp1, Etv5, Tigit, Cd5l, Mei4, Six6, Kcne2, Hsd3b6, Ttll9, Tacr3, Extl1, Ube2u, AU019990, Kirrel3, Colec11, Mir301, Tmem181c-ps,
Sh3gl2, Ablim3, D630039A03Rik, Kprp, Gm5475, 1700009J07Rik, Cyp4f18, 1700025N23Rik, Hivep3, Myt1l, Hand1, Gpr153, Esr2, Tpsg1, Insl3, A230028O05Rik, Gm5086, Gpa33, Hpd, Gm5111, Ikzf1, Krt6a, Sell, 1810034E14Rik, 1700030C10Rik

Perturbed factor: Ctnnb1 (DataSet_11_266)
